Gene list: Up-regulated Genes In LPS, TAT, Or DAQ Activated Microglia PMID16384912
Species: Mus musculus
Database: Enrichr library HDSigDB Mouse 2021
Study: PMID:16384912
Set type: gene signatures collected for Huntington's disease research
Resource: https://www.hdinhd.org/

Genes (88):
- Acod1 (aconitate decarboxylase 1)
- Agrn (agrin)
- Ampd3 (adenosine monophosphate deaminase 3)
- Bmyc (brain expressed myelocytomatosis oncogene)
- Ccl4 (C-C motif chemokine ligand 4)
- Ccl5 (C-C motif chemokine ligand 5)
- Ccrl2 (C-C motif chemokine receptor-like 2)
- Cd247 (CD247 antigen)
- Cd40 (CD40 antigen)
- Cdkn1a (cyclin dependent kinase inhibitor 1A)
- Cldn12 (claudin 12)
- Cry1 (cryptochrome circadian regulator 1)
- Csf2 (colony stimulating factor 2 (granulocyte-macrophage))
- Csf3 (colony stimulating factor 3 (granulocyte))
- Csrnp1 (cysteine-serine-rich nuclear protein 1)
- Csrp3 (cysteine and glycine-rich protein 3)
- Cxcl10 (C-X-C motif chemokine ligand 10)
- Cxcl3 (C-X-C motif chemokine ligand 3)
- Dcbld2 (discoidin, CUB and LCCL domain containing 2)
- Dgat2 (diacylglycerol O-acyltransferase 2)
- Dhx58 (DExH-box helicase 58)
- Dnmt3l (DNA methyltransferase 3-like)
- Dusp1 (dual specificity phosphatase 1)
- Esd (esterase D/formylglutathione hydrolase)
- Ets2 (Ets proto-oncogene 2, transcription factor)
- Fzd5 (frizzled class receptor 5)
- Gadd45a (growth arrest and DNA-damage-inducible 45 alpha)
- Gadd45b (growth arrest and DNA-damage-inducible 45 beta)
- Gch1 (GTP cyclohydrolase 1)
- Gdf15 (growth differentiation factor 15)
- Icam1 (intercellular adhesion molecule 1)
- Id3 (inhibitor of DNA binding 3)
- Ier3 (immediate early response 3)
- Il1a (interleukin 1 alpha)
- Il1b (interleukin 1 beta)
- Il1rn (interleukin 1 receptor antagonist)
- Il36g (interleukin 36G)
- Il6 (interleukin 6)
- Irf7 (interferon regulatory factor 7)
- Isg20 (interferon-stimulated protein)
- Lamc2 (laminin, gamma 2)
- Maff (Maf bZIP transcription factor F)
- Mmp12 (matrix metallopeptidase 12)
- Mmp13 (matrix metallopeptidase 13)
- Nfkbia (nuclear factor of kappa light polypeptide gene enhancer in B cells inhibitor, alpha)
- Nfkbib (nuclear factor of kappa light polypeptide gene enhancer in B cells inhibitor, beta)
- Nfkbiz (nuclear factor of kappa light polypeptide gene enhancer in B cells inhibitor, zeta)
- Nlrp3 (NLR family, pyrin domain containing 3)
- Nos2 (nitric oxide synthase 2, inducible)
- Nupr1 (nuclear protein transcription regulator 1)
- Phlda1 (pleckstrin homology like domain, family A, member 1)
- Pim1 (Pim1, proto-oncogene, serine/threonine kinase)
- Plk2 (polo like kinase 2)
- Ppard (peroxisome proliferator activator receptor delta)
- Ppp1r15a (protein phosphatase 1, regulatory subunit 15A)
- Procr (protein C receptor, endothelial)
- Ptgs2 (prostaglandin-endoperoxide synthase 2)
- Ptpn14 (protein tyrosine phosphatase, non-receptor type 14)
- Pvr (poliovirus receptor)
- Rab11fip1 (RAB11 family interacting protein 1 (class I))
- Rab20 (RAB20, member RAS oncogene family)
- Rasgef1b (RasGEF domain family, member 1B)
- Relb (Relb proto-oncogene, NFKB subunit)
- Rhou (ras homolog family member U)
- Ripk2 (receptor (TNFRSF)-interacting serine-threonine kinase 2)
- Rnd3 (Rho family GTPase 3)
- Sdc4 (syndecan 4)
- Serpine1 (serine (or cysteine) peptidase inhibitor, clade E, member 1)
- Skil (SKI-like proto-oncogene)
- Slc11a2 (solute carrier family 11 (proton-coupled divalent metal ion transporters), member 2)
- Slc15a3 (solute carrier family 15, member 3)
- Slc22a4 (solute carrier family 22 (organic cation transporter), member 4)
- Slc7a11 (solute carrier family 7 (cationic amino acid transporter, y+ system), member 11)
- Soat1 (sterol O-acyltransferase 1)
- Socs3 (suppressor of cytokine signaling 3)
- Sqstm1 (sequestosome 1)
- Src (src proto-oncogene, non-receptor tyrosine kinase)
- Srxn1 (sulfiredoxin 1 homolog (S. cerevisiae))
- Stx11 (syntaxin 11)
- Tnfaip3 (tumor necrosis factor, alpha-induced protein 3)
- Tnfrsf1b (tumor necrosis factor receptor superfamily, member 1b)
- Traf1 (TNF receptor-associated factor 1)
- Treml4 (triggering receptor expressed on myeloid cells-like 4)
- Trib3 (tribbles pseudokinase 3)
- Trim13 (tripartite motif-containing 13)
- Wdfy3 (WD repeat and FYVE domain containing 3)
- Zbp1 (Z-DNA binding protein 1)
- Zfand5 (zinc finger, AN1-type domain 5)
